Organism: Homo sapiens
Source: Enrichr library LINCS L1000 Chem Pert
Set type: genes differentially expressed after treatment with a drug or compound
Resource: https://clue.io/

Up-regulated or higher (8):
GOLGA1 ITGA8 ZRSR2 C6orf62 ALMS1 PDE4DIP TBPL1 CCR1

Down-regulated or lower (14):
ABCE1, ACSL5, AKAP13, BSPRY, BTBD7, DDX19A, FAM13B, FUBP1, GJB3, GREM2, GYS1, H2AZ2, HLTF, INTS3

Set: CPC005 VCAP 24H-dipivefrin hydrochloride-10.0
